OLFM4
Homo sapiens, Harmonizome dataset LINCS L1000 CMAP CRISPR Knockout Consensus Signatures

olfactomedin 4. This gene was originally cloned from human myeloblasts and found to be selectively expressed in inflammed colonic epithelium. This gene encodes a member of the olfactomedin family. The encoded protein is an antiapoptotic factor that promotes tumor growth and is an extracellular matrix glycoprotein that facilitates cell adhesion. [provided by RefSeq, Mar 2011] (NCBI Entrez Gene Database, 10562)

Link: https://ncbi.nlm.nih.gov/gene/10562
Set type: gene perturbation
Association: gene-gene associations by differential expression of gene A following perturbation of gene B
Measurement: gene expression by L1000 assay

Increased expression (249):
ISG15, IFI27, MX1, IFIT1, IFI6, IFI44L, STK10, MEF2C, XIC, RTN2, MYBPC1, PPP1R15A, SCGB2A2, S100P, HERC6, CHGB, SCGB2A1, EIF5, CYBA, NEFH, IRF7, RET, KRT23, DKK1, KLHL41,
CALML5, LY6E, NTRK2, OAS3, DLK1, EEF1A2, ACTA1, PDLIM5, IFIT3, HSPA1A, FOSB, USP18, PLK1, ATF3, SNAP25, PTPN13, PRUNE2, KLK5, CRABP2, NEFM, KLF6, REEP1, ADM, SMC1A, OAS1,
TLCD3A, FA2H, MYL1, S100A7, ZMYM2, NID2, KRT7, MFAP3L, BBOX1, BMP2, PHLDA2, MUC5B, PDZK1IP1, ECM1, E2F2, NDRG4, TNNI1, TFF1, CA2, IFI44, TFRC, APLP1, OXA1L, HSPB8, TTN,
KLK6, RSAD2, CSRP3, CYP24A1, PPBP, ELOVL4, CRCT1, PLA2G4C, ANGPT2, LYPD3, MYOZ2, KBTBD11, INSM1, TESC, MYH3, MAP7, TNNI2, SEZ6L2, CHAC1, IFI35, CKM, DSG1, SLC1A1, ADI1, JUNB,
SCAND1, IER2, HERC5, FXYD3, ZIC1, DNAJC12, GPX1, TRIM9, LMO2, TNNC2, DUSP5, PROM1, HSD17B2, MYL11, TKTL1, PLK2, UBE2S, NRIP3, TM9SF3, SMPX, TNNT1, BCAS1, KCNJ16, AKIRIN1, SH3BGR,
PMP2, VPREB1, IER3, RCAN1, LAT2, NXT2, ATP2A1, PADI2, MB, IFIH1, MYL2, ASS1, RNF128, LRP4, ABCG2, KCND2, MEN1, DIO2, PEG10, OAS2, INAVA, GALNT7, BPHL, HBD, AKAP8L,
SRC, FBXW7, OFD1, AK1, TNFRSF10B, MATN2, ASMTL, OXTR, GDF15, LAMP3, CTSG, TFF3, CBR3, MAST4, KLC1, CLDN4, SELE, HOPX, GRB7, SLC7A11, GOLGA8H, SCGB1D2, CRYAB, COCH, FKBP11,
PIR, ETFB, CLIP2, ELOVL1, CRABP1, IER5, MYOT, SLC1A5, ACHE, PCSK1, MOG, SGCG, STAG2, AHNAK2, PSMB8, TFAP2C, AMMECR1, MKNK2, MYH2, PLP1, USP12P1, HMGCS1, FXR1, PRODH, MX2,
ATF4, CACNA1D, TAC1, PIEZO2, ATP8B1, PITX2, TNNT3, VGF, IRX5, FLT3, IGBP1, FRS2, HSPB3, SSR4, PRRG1, TCIM, KRT16, KCNE4, SLC16A6, EXO1, MDK, RFTN1, TICAM1, SEMA5A, CDC45,
KRT10, CLEC11A, QPCT, MYBPC2, DDIT3, GAS2, NBN, BAZ1A, GRB14, NID1, TRIM8, MEG3, PLAAT3, PGLS, MRPS16, CXCL5, SRSF5, GRN, ACOX2, ATP1A3, MID1, IL6R, BLVRB, SPRY4

Decreased expression (249):
AKR1C3, ZNF589, RARRES2, CASP10, MECOM, MS4A4A, RB1, PLA2G2A, RPS4Y1, DPYD, CLEC7A, CES1, C5AR1, FPR1, FGL2, MMP2, NELL1, SORL1, ADH1B, FZD6, GIMAP4, VSIG4, MYH11, NIBAN1, CD9,
LPAR6, POLR2D, PLBD1, ENC1, TMT1A, TLR4, DHCR24, SLC11A1, MOK, NOTCH2, WFDC2, KIF1B, KRT18, GIMAP6, IQGAP2, CAV1, SCD, CHI3L1, FAM171A1, PTGER4, NFKBIE, PLCB1, IARS2, EIF4G1, POSTN,
KDM5D, SAMSN1, TGM2, MDFIC, VPS72, HLA-DQA1, YWHAB, MAGEA3, IL1R1, TMEM158, C3AR1, ANPEP, MARCHF1, CYBB, ZNF395, CLEC2B, RCBTB2, PAFAH1B1, TNS1, AQP9, LTA4H, SPTSSA, NIT1, P2RY13, ADGRL2,
PSRC1, SNX10, BTG2, RERE, ATP6V0E2, RNF130, SLC27A3, TBC1D16, SAP30, SLC16A1, ALB, CFI, SPRY1, PLIN1, SC5D, COL4A5, APOB, SELENOP, GLUL, FBXL5, HYOU1, SLC25A24, AKR1C2, NDFIP1, COL6A1,
TMPRSS2, MCOLN1, CAMP, ADAM9, CD163, DMXL2, CLEC4A, CCR5, VTCN1, AKR1C1, ANP32A, CTSK, SLC7A7, UAP1, HBB, SMYD2, FGG, CIDEC, ANXA3, EPB41L4B, CCL4, FYB1, ITGAM, DDR2, ANKS1B,
PCDH17, FPR3, CP, TAGLN, C7, SERPINF1, GZMA, SDC2, ACO1, SLA, TMEM126B, MS4A6A, WLS, ADAMDEC1, LPXN, IDH1, ESYT1, IGSF6, LGR5, SNX7, GIMAP5, PRKD3, RNASE1, CTSZ, CD14,
CCR2, ACAT2, IL10RA, CXCL9, ENO2, IGF1, DIP2C, CPVL, DPYSL3, CLEC5A, LOXL1, AHCYL1, PEA15, LMO3, NMU, NDRG3, TLR2, TLR1, CCL18, ID1, WT1, ZBTB16, PTGIS, AEBP1, SOD2,
GCA, NCF2, NFATC4, MSR1, TREM2, TOMM34, FXYD6, MAOA, ITIH2, GNAS, CDO1, PTPRO, AMD1, LAPTM4B, GNG10, SORT1, APOH, KCTD12, RIN2, EMP1, FBP1, CFD, DCPH1, C1QA, NPC1,
CTSS, CD38, HDAC4, IKZF1, HLA-DPA1, CAMKK2, NBPF10, NACC2, HOXB2, BTG3, TPSAB1, MTARC1, KCTD14, MERTK, PTPRG, SEMA3C, CD209, C1QB, CTNNAL1, EGFL6, COL3A1, TGIF1, NR2F1, GPX3, HYAL1,
TENT4A, LILRB2, TMOD3, UBE2E3, LAIR1, ABCC1, LSM5, FLOT1, B4GALT5, PLTP, IFT57, G0S2, HK2, AURKB, NETO2, FCGR2B, MAN1A1, ALDH3A2, NDUFC1, CPE, GZMK, TRIM13, ODC1, CEACAM6
